# S-26948

Organism: Homo sapiens
Source: Harmonizome dataset LINCS L1000 CMAP Chemical Perturbation Consensus Signatures
Set type: small molecule perturbation
Association: gene-small molecule associations by differential expression of gene following small molecule perturbation
Measurement: gene expression by L1000 assay

Increased expression (2):
- ABHD6 (abhydrolase domain containing 6, acylglycerol lipase)
- COXFA4L2 (cytochrome c oxidase hypoxia associated subunit FA4L2)

Decreased expression (4):
- HMG20B (high mobility group 20B)
- MAMLD1 (mastermind like domain containing 1)
- MFSD12 (major facilitator superfamily domain containing 12)
- ARMC9 (armadillo repeat containing 9)
